LJP008 HT29 24H-NPK76-II-72-1-10
Homo sapiens, Enrichr library LINCS L1000 Chem Pert

Set type: genes differentially expressed after treatment with a drug or compound
Resource: https://clue.io/

Up-regulated or higher (51):
SC5D HOOK2 AGR2 RABEP2 MAGEA6 IGKC SPP1 HOMER1 SFTPD MT1F SIRT3 KRT18 LSS MT1E GDF15 COL13A1 DST CAVIN2 CCN1 SLC7A11 IGL OBSL1 NNMT SDC2 CCN2
MGP FGFR3 PTCH1 RPS4Y1 HSPB8 TFPI DHCR24 BZW2 HDGFL3 MT1X IGHM PLK1 MAGEA3 FOSL1 EGR1 MT1H AKAP8L GADD45B DLC1 SQSTM1 KAZN IGFBP7 TFF1 DHRS2 GPER1
KRT17

Down-regulated or lower (62):
ADGRE5, ALDOB, ARPP19, ATP1B1, CALB1, CD44, CD58, CDK1, COL3A1, CTSB, CXCL12, DEPP1, DPT, DPYD, DTL, EMP1, EMX2, ESR1, FIS1, FRZB, GATM, GINS1, GPRC5A, HILPDA, HLA-DQA1,
HLA-DQB1, HPGD, HSPA1A, LGALS2, LPAR1, MME, MTHFD2, MUC16, NET1, NUSAP1, PCLAF, PDZRN3, PLN, PPP1CB, PRKCD, PRPF4, PTBP3, PXMP2, ROBO1, RRM2, SAMD4A, SEMA5A, SULF1, TFPI2, TFRC,
TMED10, TNFRSF11B, TNS3, TOMM70, TOP2A, TRIB1, UBA6, UBE2C, VCAM1, XIST, ZFPM2, ZWINT
